Organism: Homo sapiens
Source: BioGRID ORCS
Library: GECKO v2 (CRISPRn, knockout, Cas9)
Format: Pool, positive selection
Genes scored: 20644
Analysis: Log2 Fold Change (L2FC)
Hit criterion: Score.2 (p-Value) < 0.01
Study: Ramaker RC (2021), PMID 34049503

Hits (278):
STPG3, MIR8086, SIX4, PLCB2, WDFY4, 100616448, MIR718, RTN4RL2, 100302273, CEP68, ECT2L, MIR7856, C9orf85, PAFAH2, GNA14, NANOS1, ADORA1, MIR3197, MIR548V, 693151, MIR3621, MIR363, MZT2B, PTGIS, MIR5190,
CATSPERD, MIR191, KCNRG, NRGN, FIMP1, MIR4734, ARMH1, DDX59, UBL4A, ENDOV, CACNG7, GMCL1, MAB21L3, TCF24, PPP1CB, MIR199A1, EARS2, GYS2, PAPSS1, ZNF682, ZNF350, TMEM248, SH3BP5L, APBB1IP, C15orf32,
LARP4B, RGS5, HLA-F, SRSF8, FARSA, BBIP1, DOCK11, NDNF, MRPS18C, ATP5ME, ATXN7L3, STK11IP, SLC2A8, BTK, CTAGE4, MIR580, NCAPH, PIM2, SLC12A5, PDCD2L, GIMAP2, MIR4522, CEP43, AIFM2, SIRT2,
MIR5579, SYVN1, MIR6730, ZFP90, MEGF11, FAM217B, FGB, MIR5706, MIR542, CCDC142, RSPO4, MTG1, SLC1A4, ZNF33B, MVP, IQCF3, NR1H3, CXorf38, KLHL12, KLF14, CNTNAP3B, CSDC2, OTUD4, C2CD5, LGR5,
TDRD1, ARID3A, RPL3, MIR6881, MIR601, NR2C2, MPRIP, SOX12, GPR180, MIR6850, CCNA2, GYPC, DDX49, PPP2R5D, CFAP43, VPS25, TFB2M, LSM3, DNAH3, RNF13, MIR4764, HOXB7, UQCC6, LCN6, MIR4322,
DGKQ, MIR708, MIR639, KLHL41, MIR6134, MAGEB3, SACK1E, VCAN, UBE2H, TREX2, CLDN22, MCF2L, MIR8078, SLC71A2, TTYH3, SFXN4, MIR126, NT5M, PPIL3, MIR5100, RAP2A, MED24, MIR4421, RBL1, GALNTL5,
NELFCD, EFCAB14, MIR6789, MIR29B2, WFDC9, LATS1, BBS1, MIR4499, KIAA1328, RBM5, TIRAP, DNAJC11, VCP, ZNF133, EMC2, MIR497, MIR761, MIR4308, MIR637, ENTPD1, PLA2G2F, RBBP4, RAB44, IL12A, WDR47,
RGS18, CARM1, ANAPC16, CASP6, COX6A2, MIR675, PDF, MIR8058, TPBG, CHKB, MIR1257, MIR6127, ZMYM6, hsa-mir-3669, WNK1, DPM2, LY6G6C, MIR30C2, TRPS1, C11orf86, MIR215, DIPK1C, OR9A4, RBP1, RHOU,
FSD1L, NME8, HYI, MIR381, SMYD1, CD72, MIR4448, RSAD2, MIR138-2, MIR650, UBAP2, ACSM5, MAX, GAL3ST4, MIR2113, ZNF586, RBM26, UBL7, MYH10, TRPV2, HSD3B2, MIR5690, SELPLG, TMED5, ZNF26,
LAG3, ZNF239, SLC22A10, CTIF, MIR127, LINC02843, CAPG, DUSP14, NOTCH2, ADAM19, POTEI, FAM161A, RIPOR1, DCAF4L1, MIR8064, MIR4472-2, MIR629, TMEM106B, GJB5, MIR614, GINS3, ARTN, MIR1269B, DDX43, OGDH,
RPLP2, JPH2, KIF5A, ZFAND4, MIR920, CRIPTO, MIR4738, ZNF410, OPN1SW, SLCO1A2, AIMP1, SHISA7, NUDT9, ITPRIP, ELP5, PTPN4, EXOSC3, MIR5010, MIR1302-5, MIR6756, ADGRL1, MS4A13, RAB21, MIR4799, RPL9,
AADAT, MIR6760, MIR641

Screen: Increased drug resistance in BxPC-3, 5-fluorouracil 5.0 µM
KO of the hit gene results in increased resistance to 5-FU in a BxPC-3 cell background
Cells: BxPC-3 (Pancreatic Adenocarcinoma Cell Line)
Setup: Drug Exposure, 14 Days, 5-fluorouracil 5.0 µM
Phenotype: response to chemicals
